# LJP008 A375 24H-pracinostat-0.12

Organism: Homo sapiens
Source: Enrichr library LINCS L1000 Chem Pert
Set type: genes differentially expressed after treatment with a drug or compound
Resource: https://clue.io/

Up-regulated or higher (108):
- SCNN1A (sodium channel epithelial 1 subunit alpha)
- PEG10 (paternally expressed 10)
- PDK4 (pyruvate dehydrogenase kinase 4)
- TOX3 (TOX high mobility group box family member 3)
- NTS (neurotensin)
- TFPI2 (tissue factor pathway inhibitor 2)
- GFOD1 (Gfo/Idh/MocA-like oxidoreductase domain containing 1)
- CDKN1C (cyclin dependent kinase inhibitor 1C)
- MMP1 (matrix metallopeptidase 1)
- GPRC5A (G protein-coupled receptor class C group 5 member A)
- S100P (S100 calcium binding protein P)
- NAV2 (neuron navigator 2)
- RBP1 (retinol binding protein 1)
- TAF10 (TATA-box binding protein associated factor 10)
- ITM2A (integral membrane protein 2A)
- MAF (MAF bZIP transcription factor)
- OLFML2A (olfactomedin like 2A)
- F2RL1 (F2R like trypsin receptor 1)
- PTN (pleiotrophin)
- GNG11 (G protein subunit gamma 11)
- SLC39A8 (solute carrier family 39 member 8)
- TSPAN12 (tetraspanin 12)
- GJA1 (gap junction protein alpha 1)
- RAP2A (RAP2A, member of RAS oncogene family)
- SST (somatostatin)
- CNN3 (calponin 3)
- NFATC4 (nuclear factor of activated T cells 4)
- FOXG1 (forkhead box G1)
- WT1 (WT1 transcription factor)
- AHNAK2 (AHNAK nucleoprotein 2)
- DEFA5 (defensin alpha 5)
- ADGRF5 (adhesion G protein-coupled receptor F5)
- PLS3 (plastin 3)
- ETS2 (ETS proto-oncogene 2, transcription factor)
- KLF4 (KLF transcription factor 4)
- BASP1 (brain abundant membrane attached signal protein 1)
- CPS1 (carbamoyl-phosphate synthase 1)
- CDH11 (cadherin 11)
- EFNB2 (ephrin B2)
- AKR1B10 (aldo-keto reductase family 1 member B10)
- STC1 (stanniocalcin 1)
- FLRT2 (fibronectin leucine rich transmembrane protein 2)
- PLCB3 (phospholipase C beta 3)
- ASAH1 (N-acylsphingosine amidohydrolase 1)
- ABCA1 (ATP binding cassette subfamily A member 1)
- H2AZ2 (H2A.Z variant histone 2)
- DYNLT3 (dynein light chain Tctex-type 3)
- MFAP4 (microfibril associated protein 4)
- ALDH3A2 (aldehyde dehydrogenase 3 family member A2)
- EREG (epiregulin)
- CLEC2B (C-type lectin domain family 2 member B)
- CEACAM6 (CEA cell adhesion molecule 6)
- HOPX (HOP homeobox)
- PODXL (podocalyxin like)
- NPY1R (neuropeptide Y receptor Y1)
- SPP1 (secreted phosphoprotein 1)
- PEG3 (paternally expressed 3)
- TSPAN8 (tetraspanin 8)
- ST3GAL5 (ST3 beta-galactoside alpha-2,3-sialyltransferase 5)
- MVP (major vault protein)
- KDR (kinase insert domain receptor)
- MALL (mal, T cell differentiation protein like)
- PLAC8 (placenta associated 8)
- ADGRG2 (adhesion G protein-coupled receptor G2)
- S100A4 (S100 calcium binding protein A4)
- PPARG (peroxisome proliferator activated receptor gamma)
- LBH (LBH regulator of Wnt signaling pathway)
- NNMT (nicotinamide N-methyltransferase)
- SLPI (secretory leukocyte peptidase inhibitor)
- F3 (coagulation factor III, tissue factor)
- RHOV (ras homolog family member V)
- ENPP1 (ectonucleotide pyrophosphatase/phosphodiesterase 1)
- TRIL (TLR4 interactor with leucine rich repeats)
- UCHL1 (ubiquitin C-terminal hydrolase L1)
- IGF2BP3 (insulin like growth factor 2 mRNA binding protein 3)
- CEBPB (CCAAT enhancer binding protein beta)
- ADIRF (adipogenesis regulatory factor)
- CAV1 (caveolin 1)
- SGCE (sarcoglycan epsilon)
- PDLIM1 (PDZ and LIM domain 1)
- TUBA4A (tubulin alpha 4a)
- ABLIM1 (actin binding LIM protein 1)
- THBD (thrombomodulin)
- CRABP2 (cellular retinoic acid binding protein 2)
- ADH1B (alcohol dehydrogenase 1B (class I), beta polypeptide)
- CCDC85B (coiled-coil domain containing 85B)
- GSTA4 (glutathione S-transferase alpha 4)
- SRPX (sushi repeat containing protein X-linked)
- IFIT1 (interferon induced protein with tetratricopeptide repeats 1)
- CORO1A (coronin 1A)
- FABP4 (fatty acid binding protein 4)
- ABHD6 (abhydrolase domain containing 6, acylglycerol lipase)
- GULP1 (GULP PTB domain containing engulfment adaptor 1)
- PLA2G2A (phospholipase A2 group IIA)
- DHRS2 (dehydrogenase/reductase 2)
- PLS1 (plastin 1)
- AKR1C2 (aldo-keto reductase family 1 member C2)
- CLGN (calmegin)
- LRRC17 (leucine rich repeat containing 17)
- MMD (monocyte to macrophage differentiation associated)
- CALCA (calcitonin related polypeptide alpha)
- CAV2 (caveolin 2)
- ARHGAP29 (Rho GTPase activating protein 29)
- CDKN1A (cyclin dependent kinase inhibitor 1A)
- MTUS1 (microtubule associated scaffold protein 1)
- PBX1 (PBX homeobox 1)
- TPD52 (tumor protein D52)
- RIMS3 (regulating synaptic membrane exocytosis 3)

Down-regulated or lower (45):
DCUN1D4 CCNE2 HBD TNFRSF11B PENK DDX3Y KEAP1 LTF ADGRA3 ADI1 FHL1 TARP KRT14 KDM5D ZMYND11 PHACTR2 MT1F SLC16A1 ACTN1 KRT5 EIF1AY CYP1B1 PRSS21 SH3YL1 STC2
TJP2 SLC5A3 ZFP36L2 ZBED1 VTCN1 ALDH5A1 IL17RB ITGBL1 CRIM1 SLC5A6 PXDN TYMS NKX3-1 ERBB3 MOK SPR COBLL1 DENND1B SORBS3 CASC3
